Gene list: ricinine-6206
Species: Homo sapiens
Database: Harmonizome dataset CMAP Signatures of Differentially Expressed Genes for Small Molecules
Set type: small molecule perturbation
Association: gene-small molecule associations by differential expression of gene following small molecule perturbation
Measurement: gene expression by microarray

Increased expression (99):
- CYP20A1 (cytochrome P450 family 20 subfamily A member 1)
- ECE1 (endothelin converting enzyme 1)
- NRF1 (nuclear respiratory factor 1)
- PRDM2 (PR/SET domain 2)
- SAFB2 (scaffold attachment factor B2)
- SMTN (smoothelin)
- ATP2B4 (ATPase plasma membrane Ca2+ transporting 4)
- TMEM63A (transmembrane protein 63A)
- LONP2 (lon peptidase 2, peroxisomal)
- MID1 (midline 1)
- PTN (pleiotrophin)
- FGF23 (fibroblast growth factor 23)
- NR3C1 (nuclear receptor subfamily 3 group C member 1)
- LOC157562
- JRK (Jrk helix-turn-helix protein)
- TCTA (T cell leukemia translocation altered)
- CHKB (choline kinase beta)
- TBC1D1 (TBC1 domain family member 1)
- RSU1 (Ras suppressor protein 1)
- BIK (BCL2 interacting killer)
- GUSBP3 (GUSB pseudogene 3)
- CXCR4 (C-X-C motif chemokine receptor 4)
- EHBP1L1 (EH domain binding protein 1 like 1)
- SOWAHC (sosondowah ankyrin repeat domain family member C)
- EXTL3 (exostosin like glycosyltransferase 3)
- ALOX12P2 (arachidonate 12-lipoxygenase pseudogene 2)
- MOB3B (MOB kinase activator 3B)
- GZMB (granzyme B)
- HOXA4 (homeobox A4)
- OVOL2 (ovo like zinc finger 2)
- PDCD6 (programmed cell death 6)
- H2AC14 (H2A clustered histone 14)
- ARFGEF2 (ARF guanine nucleotide exchange factor 2)
- PILRA (paired immunoglobin like type 2 receptor alpha)
- BMP2K (BMP2 inducible kinase)
- H2BC17 (H2B clustered histone 17)
- GON4L (gon-4 like)
- GRTP1 (growth hormone regulated TBC protein 1)
- PTPN21 (protein tyrosine phosphatase non-receptor type 21)
- CDC25A (cell division cycle 25A)
- EIF4E2 (eukaryotic translation initiation factor 4E family member 2)
- RHBDF2 (rhomboid 5 homolog 2)
- CEP162 (centrosomal protein 162)
- RNPEPL1 (arginyl aminopeptidase like 1)
- ZKSCAN5 (zinc finger with KRAB and SCAN domains 5)
- NEDD4L (NEDD4 like E3 ubiquitin protein ligase)
- ITPK1 (inositol-tetrakisphosphate 1-kinase)
- IZUMO4 (IZUMO family member 4)
- SEMA3F (semaphorin 3F)
- SGSH (N-sulfoglucosamine sulfohydrolase)
- FSCN1 (fascin actin-bundling protein 1)
- DRD2 (dopamine receptor D2)
- HFE (homeostatic iron regulator)
- PLIN2 (perilipin 2)
- PDLIM7 (PDZ and LIM domain 7)
- GABRB2 (gamma-aminobutyric acid type A receptor subunit beta2)
- PHLDB1 (pleckstrin homology like domain family B member 1)
- MYO9B (myosin IXB)
- LZTFL1 (leucine zipper transcription factor like 1)
- MYOF (myoferlin)
- MAPRE3 (microtubule associated protein RP/EB family member 3)
- TASL (TLR adaptor interacting with endolysosomal SLC15A4)
- LOC399491
- PYCR3 (pyrroline-5-carboxylate reductase 3)
- MLLT10 (MLLT10 histone lysine methyltransferase DOT1L cofactor)
- MAP1A (microtubule associated protein 1A)
- KLHL24 (kelch like family member 24)
- UPK2 (uroplakin 2)
- SYNGR1 (synaptogyrin 1)
- SLC26A4 (solute carrier family 26 member 4)
- GZMK (granzyme K)
- MYF5 (myogenic factor 5)
- TTLL3 (tubulin tyrosine ligase like 3)
- GIGYF2 (GRB10 interacting GYF protein 2)
- FGGY (FGGY carbohydrate kinase domain containing)
- IFNA14 (interferon alpha 14)
- ADGRL1 (adhesion G protein-coupled receptor L1)
- NPRL2 (NPR2 like, GATOR1 complex subunit)
- LRRC41 (leucine rich repeat containing 41)
- HDLBP (high density lipoprotein binding protein)
- PCDHGB5 (protocadherin gamma subfamily B, 5)
- PLCH1 (phospholipase C eta 1)
- SCN1B (sodium voltage-gated channel beta subunit 1)
- PDE1C (phosphodiesterase 1C)
- DACH1 (dachshund family transcription factor 1)
- DYNC2LI1 (dynein cytoplasmic 2 light intermediate chain 1)
- FLJ11292
- SASH1 (SAM and SH3 domain containing 1)
- RS1 (retinoschisin 1)
- PLEC (plectin)
- MTARC2 (mitochondrial amidoxime reducing component 2)
- TRIO (trio Rho guanine nucleotide exchange factor)
- BTBD7 (BTB domain containing 7)
- ESR2 (estrogen receptor 2)
- MIER2 (MIER family member 2)
- SAPCD1 (suppressor APC domain containing 1)
- OVOL1 (ovo like transcriptional repressor 1)
- OPCML (opioid binding protein/cell adhesion molecule like)
- PLAT (plasminogen activator, tissue type)

Decreased expression (98):
- PCSK7 (proprotein convertase subtilisin/kexin type 7)
- SLC39A1 (solute carrier family 39 member 1)
- MTRF1 (mitochondrial translation release factor 1)
- GCC1 (GRIP and coiled-coil domain containing 1)
- CHMP6 (charged multivesicular body protein 6)
- TRMT13 (tRNA methyltransferase 13)
- MAP3K2 (mitogen-activated protein kinase kinase kinase 2)
- DEPTOR (DEP domain containing MTOR interacting protein)
- NALF2 (NALCN channel auxiliary factor 2)
- PPP6R3 (protein phosphatase 6 regulatory subunit 3)
- TMC7 (transmembrane channel like 7)
- ECHDC3 (enoyl-CoA hydratase domain containing 3)
- NUP42 (nucleoporin 42)
- RSPH14 (radial spoke head 14 homolog)
- STAG3L4 (STAG3 cohesin complex component like 4 (pseudogene))
- CTNNBL1 (catenin beta like 1)
- SLC27A6 (solute carrier family 27 member 6)
- TPST2 (tyrosylprotein sulfotransferase 2)
- MXD3 (MAX dimerization protein 3)
- PLCXD1 (phosphatidylinositol specific phospholipase C X domain containing 1)
- SMARCAL1 (SNF2 related chromatin remodeling annealing helicase 1)
- ANAPC10 (anaphase promoting complex subunit 10)
- TRIM45 (tripartite motif containing 45)
- TRIM25 (tripartite motif containing 25)
- LOC202181
- INCENP (inner centromere protein)
- ABCA11P (ATP binding cassette subfamily A member 11, pseudogene)
- IFT81 (intraflagellar transport 81)
- CISH (cytokine inducible SH2 containing protein)
- DNAJA2 (DnaJ heat shock protein family (Hsp40) member A2)
- PC (pyruvate carboxylase)
- ABCC4 (ATP binding cassette subfamily C member 4 (PEL blood group))
- NARF (nuclear prelamin A recognition factor)
- ANKRD40 (ankyrin repeat domain 40)
- SCAI (suppressor of cancer cell invasion)
- IRF2 (interferon regulatory factor 2)
- ITGA2 (integrin subunit alpha 2)
- PECR (peroxisomal trans-2-enoyl-CoA reductase)
- MAGEF1 (MAGE family member F1)
- DVL1 (dishevelled segment polarity protein 1)
- ASPSCR1 (ASPSCR1 tether for SLC2A4, UBX domain containing)
- ZKSCAN3 (zinc finger with KRAB and SCAN domains 3)
- SP140L (SP140 like nuclear body protein)
- FAM114A2 (family with sequence similarity 114 member A2)
- ZC3H12A (zinc finger CCCH-type containing 12A)
- SLC2A8 (solute carrier family 2 member 8)
- NPL (N-acetylneuraminate pyruvate lyase)
- P3H1 (prolyl 3-hydroxylase 1)
- FBRS (fibrosin)
- ANO10 (anoctamin 10)
- INO80D (INO80 complex subunit D)
- ATG2A (autophagy related 2A)
- ZNF623 (zinc finger protein 623)
- DDX54 (DEAD-box helicase 54)
- METTL16 (methyltransferase 16, RNA N6-adenosine)
- SUPT5H (SPT5 homolog, DSIF elongation factor subunit)
- RHPN1-AS1 (RHPN1 antisense RNA 1)
- TRAF5 (TNF receptor associated factor 5)
- HTRA1 (HtrA serine peptidase 1)
- BEX4 (brain expressed X-linked 4)
- SEMA4D (semaphorin 4D)
- DNAJB2 (DnaJ heat shock protein family (Hsp40) member B2)
- AP1AR (adaptor related protein complex 1 associated regulatory protein)
- ARID4A (AT-rich interaction domain 4A)
- KRT13 (keratin 13)
- NHLRC2 (NHL repeat containing 2)
- GFOD1 (Gfo/Idh/MocA-like oxidoreductase domain containing 1)
- AHDC1 (AT-hook DNA binding motif containing 1)
- CCNJ (cyclin J)
- POLH (DNA polymerase eta)
- TNNT1 (troponin T1, slow skeletal type)
- OR7E47P (olfactory receptor family 7 subfamily E member 47 pseudogene)
- SH3BGR (SH3 domain binding glutamate rich protein)
- SYNJ2BP (synaptojanin 2 binding protein)
- C21orf91 (chromosome 21 open reading frame 91)
- TAF15 (TATA-box binding protein associated factor 15)
- C5 (complement C5)
- LYPD1 (LY6/PLAUR domain containing 1)
- FAAP24 (FA core complex associated protein 24)
- HOOK1 (hook microtubule tethering protein 1)
- LRRC49 (leucine rich repeat containing 49)
- ZNF586 (zinc finger protein 586)
- PRR14L (proline rich 14 like)
- RAD54L2 (RAD54 like 2)
- CCDC25 (coiled-coil domain containing 25)
- DNAJC12 (DnaJ heat shock protein family (Hsp40) member C12)
- MAP6D1 (MAP6 domain containing 1)
- RAB8B (RAB8B, member RAS oncogene family)
- SHPK (sedoheptulokinase)
- VAV1 (vav guanine nucleotide exchange factor 1)
- STEAP3 (STEAP3 metalloreductase)
- CUEDC1 (CUE domain containing 1)
- RNF141 (ring finger protein 141)
- DTWD1 (DTW motif tRNA-uridine aminocarboxypropyltransferase 1)
- CHST12 (carbohydrate sulfotransferase 12)
- EEF1AKMT3 (EEF1A lysine methyltransferase 3)
- ZNF668 (zinc finger protein 668)
- TCTN1 (tectonic family member 1)
